# AC-61-ZY25_1uM

Organism: Homo sapiens
Source: Harmonizome dataset NIBR DRUG-seq U2OS MoA Box Gene Expression Profiles
Set type: drug perturbation
Association: gene-drug perturbation associations by differential expression of gene following drug perturbation
Measurement: gene expression by RNA-seq

Dose=1uM, EP (PGE2) Receptor Antagonists;EP (PGE1) Receptor Antagonists;EP (PGE2) Receptor Antagonists;EP (PGE1) Receptor Antagonists (Novartis)

Increased expression (1):
RRM2
